# A549 TRANYLCYPROMINE 1ΜM 24H

Organism: Homo sapiens
Source: Enrichr library Sciplex Drug Perturbation Signatures 2025
Set type: genes differentially expressed after treatment with a drug or compound
Resource: https://jaspar.elixir.no/

Up-regulated or higher (500):
AATF, ABCC2, ABTB3, ACLY, ACSF3, ACSL3, ACTN4, ADAM10, ADAM17, ADCY8, ADGRG6, ADNP, AFG2A, AGAP1, AHCY, AK1, AKR1B10, AKR1B15, AKR1C2, AKR1C3, ALCAM, ALDH3A1, ALDH3A2, ALG8, ANAPC11,
ANKLE2, ANKRD28, ANLN, ANXA2, AP1S3, APLP2, AREG, ARHGAP11B, ARID1A, ARL4C, ARL6IP1, ARL8B, ARPC2, ASCC2, ASPH, ATAD1, ATP2A2, ATP2B1, ATP8B1, ATRX, BABAM2, BAZ1A, BAZ1B, BCAP31, BCAT2,
BLM, BMPR1A, BPTF, BRCA1, BRD7, BRI3BP, BRIP1, BRWD3, BUB1B, C2CD3, CA12, CALR, CASK, CAVIN1, CCDC14, CCT3, CCT7, CD2AP, CD44, CD59, CD81, CDC25C, CDC50A, CDCA2, CDIN1,
CDK5RAP2, CDKAL1, CENPB, CENPE, CENPF, CENPP, CERS6, CFAP44, CHAF1A, CHCHD3, CHLSN, CKAP5, CLASP2, CLDN2, CLSTN1, CLU, CMSS1, COL4A6, COL5A2, COPE, COX4I1, COXFA4, CREB1, CRTC1, CSGALNACT1,
CTNNA3, CTSC, CTTNBP2NL, CXCL5, CYFIP1, CYP4F3, DARS1, DAZAP1, DBI, DCBLD2, DDAH1, DDRGK1, DDX46, DDX50, DDX56, DENND4A, DFFA, DGKG, DHRS3, DIAPH3, DIP2B, DIP2C, DIS3L, DNAJC7, DOCK10,
DPY19L1, DSG2, DYNC1H1, ECE1, ECT2, EEF1B2, EIF1, EIF3B, EIF3I, EIF4G1, EIF5, EIF5B, EP400, EPB41L2, ERCC3, ERMP1, ESD, EXOC4, EXOC6, EZR, FANCA, FEZ2, FKBP5, FLNA, FLNB,
FNBP4, FOXJ3, FOXK1, FTH1, FTL, G3BP1, GAB2, GALNT15, GALNT2, GAPDH, GCN1, GET3, GFM1, GGA2, GLG1, GMCL1, GNB1, GNG12, GNPDA1, GOLGA1, GOLGA4, GOLIM4, GPATCH2L, GPD2, GPR135,
H2AZ2, HACD3, HADHA, HDAC4, HECW1, HELLS, HMGA1, HNF1A, HNRNPD, HOMER1, HPS5, HSP90AA1, HSP90B1, HSPA5, HSPA8, HSPD1, HSPG2, HUWE1, IL10RB, IL17RA, ILF3, IMMT, INO80, INTS6, ITGA6,
ITM2C, ITPA, IWS1, JTB, KANSL1, KCTD1, KCTD13, KDELR1, KDM4B, KDM6A, KIAA0232, KIAA0586, KIDINS220, KIF18A, KIF18B, KIF1B, KIF2A, KIF4A, KIF5B, KPNB1, KRT18, KRT8, LAMA5, LASP1, LCOR,
LDLR, LIMS1, LNPEP, LOC112694756, LRP10, LRP8, LRRC58, LSG1, LY6E, LYRM4, MACF1, MAD1L1, MAGI3, MAML2, MAP1B, MAP7, MARK2, MARK3, MAST2, MBNL1, MCM4, MCPH1, MINK1, MIPOL1, MIS18BP1,
MMS22L, MPDU1, MRPL19, MSH3, MSI2, MTDH, MTIF2, MTPN, MYBBP1A, MYO19, MYO1B, MYO1E, MYO9A, NAMPT, NBAS, NCAPD2, NCOA2, NDOR1, NDUFS8, NFATC2IP, NHS, NME1, NOP58, NOTCH3, NR2C2,
NR2F6, NR6A1, NRCAM, NSD2, NT5C3A, NUP107, NUP160, NUP98, NUSAP1, OIP5, OPN3, OXR1, P4HB, PALS2, PARD6B, PARN, PARP1, PARP14, PAWR, PAXIP1, PBRM1, PCBP2, PCLAF, PDIA6, PHACTR4,
PHAX, PHF12, PHF20, PKN1, PLCH1, PLD5, PLEC, PLEKHA6, POGZ, POLA1, POLR1A, POLR1B, POLR2L, PPA1, PPIP5K2, PPM1B, PPP1CA, PPP1R12C, PPP1R13B, PPP2R1B, PPP2R5E, PPP6R2, PRDX3, PRELID2, PRKAR2A,
PRKCE, PRKDC, PRMT3, PRNP, PROC, PRTG, PSEN1, PTMS, PTP4A2, PTPN11, PTRH2, R3HDM2, RAB10, RAB11FIP1, RAB3GAP1, RACK1, RAD18, RAI1, RALGPS2, RALY, RBBP8, RBFOX3, RBL1, RBM3, RC3H1,
REEP3, RETREG3, RFX7, RNASE1, RNF111, RNF24, RNF38, RNFT2, ROCK2, RPAP2, RPH3AL, RPL15, RPL23A, RPL27A, RPL38, RPL4, RPLP1, RPN1, RPRD2, RPS19, RPS2, RPS21, RPS23, RPS27A, RPS3,
RPS5, RPS8, RRAD, RRP7A, RSL1D1, RUVBL2, S100A10, SAMD8, SBF2, SCAF11, SCAI, SCYL2, SDC1, SEC23IP, SEC61A1, SENP2, SENP5, SETBP1, SETD5, SF3B3, SFPQ, SFXN1, SLC12A2, SLC1A5, SLC23A1,
SLC25A12, SLC31A1, SLC35F3, SLC39A14, SLC6A4, SLC7A11, SLC7A5, SLF1, SMAD3, SMARCA4, SMC1A, SMC3, SMG1, SMG6, SMURF2, SMYD3, SMYD4, SND1, SNRPA, SPAST, SPIDR, SPTAN1, SPTBN1, SRPK1, SRSF4,
SRSF7, SUPT16H, SUZ12, SYCP2, SYNGR2, TAOK1, TBC1D14, TBC1D4, TBC1D8, TBL1XR1, TFAP2A, TFDP2, TK1, TLN1, TM4SF1, TM4SF20, TMEM127, TMEM131, TMEM230, TMPO, TNFAIP8, TNPO3, TNS3, TOMM40, TOP3A,
TPI1, TPM2, TPX2, TRAPPC8, TRAPPC9, TRIM37, TRIP4, TSKU, TTC27, TUBA1B, TUFM, TXNRD1, U2SURP, UBA2, UBE2G1, UBE2R2, UBE4A, UBLCP1, UCHL1, UGGT2, UHRF2, USO1, USP14, USP48, VCAN,
VCP, VGLL4, VMP1, VPS25, WAC, WDHD1, WDR36, WNK1, XPO1, YIPF6, YLPM1, YME1L1, YWHAB, YWHAE, ZC3H3, ZDHHC17, ZFP36L1, ZFR, ZMYM5, ZNF207, ZNF236, ZNF260, ZNF507, ZNF518A, ZUP1

Down-regulated or lower (498):
RAB1B PAPPA IMMP2L ANK3 EXOC6B TMEM44 P3H2 NR4A1 CHD1L CEMIP2 SERPINE1 UEVLD GRID1 GIGYF2 KIF21A ZNF638 TGFB2 CTSA SINHCAF MRPS34 ZBTB20 ARSD EEIG1 BRD3 EMP2
RILPL1 MAML3 DNHD1 JMJD8 BCL2L1 GARNL3 TFCP2 SCAF1 PHIP PSD3 SCD PTEN SAE1 DOCK4 PIGL RDX CUX1 GIT2 RSU1 SCARB2 TMEM117 DSCAML1 CCSER2 SNTB2 KCNT2
SERPINA2 NOP2 RAB3B SKP1 IDH1 SEC14L1 PREPL DHX57 SEMA3C HLTF SEC13 ANKIB1 PTK2 ALDH3B1 FAF2 JARID2 PROS1 ARMH3 PECR RPL28 ATE1 LRMDA LARS2 BICDL1 KIF13A
LGALS12 SMOX PITPNB CMIP DRC8 TEAD1 NUP133 RPL18 RPL37 PHF21A FAM13A WWTR1 EP300 RPL35 EFCAB14 STAG2 THSD7A UPF3B SPINT2 BTN3A3 POM121C SLC25A2 PLD3 GPC6 INTS2
PDE7B XPR1 SERF2 PTPRJ PPCDC STAT3 AOPEP GALK2 AGR2 ETFA ERGIC1 CYTH3 ECPAS ARF4 NT5C2 EXT2 CAPN2 NFAT5 BCLAF3 PIP4K2A VPS13B GOLM2 RTN4 RBMS1 OTUD5
GOLPH3L CFDP1 LURAP1L SPIRE1 SYT1 SPECC1 SAMD4A ADD3 ITSN1 NGLY1 TANC2 HSPBAP1 CATSPERB TNRC18 ARFGAP3 SHTN1 SLC39A11 TPM4 GPATCH8 DROSHA ZNF652 SEC31A AKAP12 DYNLRB1 BOD1L1
ELOF1 NCOA1 ITGB5 SEPTIN7 ACACA KLF5 HEATR5B RAI14 STX5 PICALM CAPZA2 CPLANE1 ABTB2 PDLIM5 PTPRM MPRIP GLI2 USP40 DENND1A PCNX4 NIBAN2 HIF1A ZNF562 PERP LGR4
P4HA3 TAOK3 CLCN7 APBB2 PRKCA MUC5B EPN2 TMED3 SF3B1 MRPL13 POC1B DCDC2 TRIP12 MAP4K5 ERC1 TRAM1 GTF2IRD1 SHANK2 RHOBTB1 PSMB3 CELF1 PLCB1 BRAF ITPR2 SMIM14
NEK7 SMARCAD1 NAPEPLD SEZ6L2 ATP1B1 ABI2 RAB1A ELF3 ARL15 ARHGEF28 BLTP2 SETD2 IFT74 DDHD1 GRAMD1B CBFB RHPN2 NPEPPS BICC1 NEK9 MYCBP2 GBE1 MYDGF TFPI MDM2
GCNT2 GOLGA3 SLA2 SIK3 PSME4 RPLP2 TAGLN2 KIFC3 AHI1 USP47 NT5DC3 USP15 PRKCSH PKM CSNK1D RICTOR EIF4B ZCCHC7 TNPO1 CDYL ROBO1 ABCC4 ZFAND3 N4BP2L2 WDFY1
BIRC6 PTPRF CLTC SLC16A4 CDC27 RIN2 LUC7L3 SLC25A16 SLMAP UNC13A HECTD4 IQGAP2 UBR5 GPBP1 AKAP10 FGG TMCC1 HERC1 LRRC23 KAT6B RAB2A PRKAR1B RERE ATP6AP1 KNL1
UNC13B NFIA MLPH PDE4D SYTL2 AAK1 RBM39 PCDH9 RNF213 COBL HERC4 PLCB4 YIPF4 AKAP13 MAP3K21 RNF149 AGFG1 PATJ BCL9L INTU HSD17B14 MED13 HIP1 DYNC2I1 ANXA4
PAPSS2 FMNL2 MEGF9 KCNQ5 IL1R1 IGF1R RPL8 TACC2 PCM1 TSC22D1 TXLNA TNRC6B THSD4 MKLN1 APP EIF4G3 PLS3 SIL1 PDE8A CCDC57 CYRIB IQGAP1 TRPM7 PHYKPL ARHGAP35
RBPMS CHD7 CASTOR2 APMAP SYAP1 FBXL20 NTN4 KANK1 PIGU PTBP3 RPS15A GPCPD1 ZNF148 ATXN2 SPRED2 ZFHX3 ABCC1 GLIS3 CSTPP1 USP32 EIF4E LRP1B LANCL2 TP63 UBAP2
PDXK CDR2 TNFRSF10B NRG1 PTPN12 RPN2 DENND5B TUBGCP5 MLLT10 TJP1 TMF1 HEATR5A BBS4 FNDC3B PEAK1 UBE2K KYNU CNTNAP3B LPGAT1 FAM107B ARHGAP5 JMJD1C DUSP4 TAX1BP1 CDK13
RBM47 DAPK1 ERRFI1 ERC2 BTBD9 BTG1 SIRT2 COPB1 ATP6V0E1 TMSB4X SYNE2 TMOD3 CDK19 OPHN1 API5 MICU2 PTAR1 MYADM RUFY1 WDFY3 ANKRD44 RANBP9 PCDHB16 CPA6 ABCC3
CLASP1 SCAMP5 PALLD CDK17 SCLT1 EIF2AK2 DHDDS TMEM135 MCU DIS3L2 DNAJA1 HM13 PRKD3 TSC1 UTY GALNT10 ABCB7 PIP5K1A HSPB1 KMT5B TTC23 USP36 CACNB4 ACYP2 FLOT2
PM20D1 PSMF1 XIAP TTC28 BMPR1B ADNP2 NQO1 RPTOR FCHSD2 ITSN2 IST1 CTTN SREBF1 RAP1GAP2 MTCL1 UBA52 NPTN NKAIN3 RRAS2 PDE4B RAPH1 KPNA6 TRIM16 WASHC4 USP34
UBR2 SERINC3 CAPZB EEA1 MTMR12 NBEA MPG SLC38A1 ASH1L SENP6 SUCLG2 INTS10 CNKSR3 LTBP1 RIN3 EFNA5 FRMD3 VPS54 MKI67 RBM6 SPPL2A BLVRB NRP1 SMAD2 LAMB1
BAIAP2L1 DOCK5 DLGAP4 RUSC2 PHKB FUBP3 PMEPA1 GAREM1 FBXL18 LRRC28 TSPAN14 DENR FCGBP PTP4A1 KDM3A CRIM1 COG8 CYP24A1 YARS1 RAB28 MEF2A SIPA1L3 WIPF2
